Organism: Homo sapiens
Source: Enrichr library LINCS L1000 Chem Pert
Set type: genes differentially expressed after treatment with a drug or compound
Resource: https://clue.io/

Up-regulated or higher (59):
- INVS (inversin)
- AVP (arginine vasopressin)
- DSG2 (desmoglein 2)
- BCL10 (BCL10 immune signaling adaptor)
- TALDO1 (transaldolase 1)
- KCNQ2 (potassium voltage-gated channel subfamily Q member 2)
- CLTB (clathrin light chain B)
- IL16 (interleukin 16)
- MLEC (malectin)
- DKFZP434A062 (uncharacterized LOC26102)
- DDX28 (DEAD-box helicase 28)
- PRDX6 (peroxiredoxin 6)
- EIF5A (eukaryotic translation initiation factor 5A)
- BATF (basic leucine zipper ATF-like transcription factor)
- TBC1D1 (TBC1 domain family member 1)
- RBMS1 (RNA binding motif single stranded interacting protein 1)
- ADH5 (alcohol dehydrogenase 5 (class III), chi polypeptide)
- HEMK1 (HemK methyltransferase 1, mitochondrial release factors N(5)-glutamine)
- RERE (arginine-glutamic acid dipeptide repeats)
- BCKDK (branched chain keto acid dehydrogenase kinase)
- C5 (complement C5)
- NPAS1 (neuronal PAS domain protein 1)
- CLEC7A (C-type lectin domain containing 7A)
- XBP1 (X-box binding protein 1)
- ARHGAP33 (Rho GTPase activating protein 33)
- CLDN7 (claudin 7)
- CCL25 (C-C motif chemokine ligand 25)
- HDC (histidine decarboxylase)
- ZC3H7B (zinc finger CCCH-type containing 7B)
- SIGLEC8 (sialic acid binding Ig like lectin 8)
- EPOR (erythropoietin receptor)
- HBB (hemoglobin subunit beta)
- LOX (lysyl oxidase)
- CD40 (CD40 molecule)
- EPN2 (epsin 2)
- DCAF11 (DDB1 and CUL4 associated factor 11)
- PVR (PVR cell adhesion molecule)
- TANC2 (tetratricopeptide repeat, ankyrin repeat and coiled-coil containing 2)
- MLNR (motilin receptor)
- SPICE1 (spindle and centriole associated protein 1)
- RABL6 (RAB, member RAS oncogene family like 6)
- PTK2B (protein tyrosine kinase 2 beta)
- PHKA1 (phosphorylase kinase regulatory subunit alpha 1)
- DTX2 (deltex E3 ubiquitin ligase 2)
- LOXL1 (lysyl oxidase like 1)
- PKP3 (plakophilin 3)
- HIP1R (huntingtin interacting protein 1 related)
- RNF34 (ring finger protein 34)
- AFF1 (ALF transcription elongation factor 1)
- FN1 (fibronectin 1)
- DICER1 (dicer 1, ribonuclease III)
- CCDC144A (coiled-coil domain containing 144A)
- ATP13A1 (ATPase 13A1)
- ARID5B (AT-rich interaction domain 5B)
- DMWD (DM1 locus, WD repeat containing)
- DPM2 (dolichyl-phosphate mannosyltransferase subunit 2, regulatory)
- CHRNA3 (cholinergic receptor nicotinic alpha 3 subunit)
- APBA1 (amyloid beta precursor protein binding family A member 1)
- ASRGL1 (asparaginase and isoaspartyl peptidase 1)

Down-regulated or lower (19):
CLEC1B ETHE1 ALDH9A1 ALDOA CD320 BAHD1 ASAP3 C2 BCAT1 ALG6 PLSCR1 SLITRK2 MIR9-1HG CYP1A1 BBLN CSNK1G1 EPB41L2 CAPZB KEAP1

Set: CPC007 MCF7 6H-ncgc00188531-01-10.0
